Organism: Homo sapiens
Source: Enrichr library L1000 Kinase and GPCR Perturbations
Set type: genes differentially expressed after knockdown, knockout, mutation or overexpression of the named gene
Resource: https://clue.io/

Up-regulated or higher (300):
ABRAXAS2, ACO1, ACOXL, ADAM3A, AKAP4, ALG13, AMELY, ANKMY1, ANKRD34C, AP2B1, AP4E1, APPBP2, ARFGAP1, ASB4, ASMT, ATF6, ATP11A, ATP1B4, ATP2B3, ATP6V1E1, ATP8A2, B3GALT1, BMP3, BMP8B, BORA,
BRF2, BRIP1, BTC, BTN2A3P, C13ORF41, CACNA1G, CACNB1, CAPN10, CARF, CC2D1A, CCDC106, CCNT1, CDH12, CDK13, CDT1, CDY1, CEBPB, CEP170, CEP83, CFAP46, CHML, CIAO1, CKAP2, CLCC1, CMKLR2,
COPG1, CREB3, CTAGE1, CUL2, CYP2U1, DBF4B, DCTN1, DDAH1, DENND1B, DIAPH2-AS1, DMP1, DNAJA3, DNAJC16, DPEP3, DTWD1, EDRF1, EHD3, EHMT1, ELAC1, ELAVL1, ENTPD3, EVL, EXOC2, EXOC6B, EXOG,
FAIM2, FAM149B1, FAM168A, FAM174B, FASN, FBXO21, FBXO4, FDPS, FEZ2, FGF5, FNDC11, FSHR, FYN, GABRR2, GATA3, GFM1, GH1, GNLY, GPR85, GPT, GRM7, GTF3C5, GYPE, H2AP, H2BC11,
H3C6, HAPLN2, HES2, HJURP, HLA-DMA, HMG20B, HOPX, HTR1D, HTR2C, IFNA4, IFNA6, IFT140, IFT27, IL17A, IL19, IL4R, IL9, INSIG1, INTS13, INVS, ITGA2, KCTD3, KIR3DL1, KRT18, LEPR,
LGALS4, LHX1, LIMA1, LMO7, LOC100507619, LPCAT4, LZTR1, MACO1, MAFG, MAGEB4, MAGIX, MED20, MEF2A, MGAT5, MGC12488, MICA, MINDY2, MKS1, MOG, MSH4, MTNR1A, MYH15, MYL9, MYO7A, MYO7B,
NACA2, NAT9, NCOR1, NDUFAF5, NDUFB7, NFX1, NKX2-2, NLE1, NOL3, NOL6, NPBWR2, NPTX2, NR2E3, NRDE2, NSUN7, NTN1, NTNG1, NUP160, OAZ3, OCLM, ODF2, OMG, OTUD7B, PABPC4, PACC1,
PAK1, PAQR4, PARPBP, PAX3, PCBP1, PCDH11X, PFDN1, PHIP, PLCL2, PLEKHA5, PLXNA1, PMCHL1, PNMA2, POFUT2, POLDIP3, POLG, POLR1F, PPEF2, PPM1D, PPP1R26, PPP2R1A, PRDM9, PSD4, PTTG2, QTGAL,
RAB11FIP1, RAB3GAP2, RAB9BP1, RABEP1, RAD21, RAD21L1, RAD23A, RBBP9, RC3H2, RECQL5, REST, RFPL1S, RFXAP, RGCC, RHAG, RLN1, RNF185, RPS14, RPS6KB1, RUNX1, SARS1, SAXO6, SCN4A, SDC1, SEC24B,
SETX, SFSWAP, SH2B1, SIRT3, SKP2, SLC18A3, SLC25A30, SLC45A2, SMG7-AS1, SMR3A, SPACA1, SPATA31F2P, SPRYD7, SRC, SUN1, SUV39H2, TAF2, TBC1D10B, TBC1D2, TCHH, TDRD3, TESK1, TIGD6, TIMP1, TMEM268,
TMLHE, TNKS, TNP2, TOPORS, TPD52L2, TRAF3IP3, TRIM10, TROAP, TRPC5, TRPS1, TSPAN12, TTBK2, TTTY2, TUBGCP5, TUT7, TXLNG, TXNDC9, ULK2, UPK1A, URB1, USH2A, USP49, VAMP4, VIM, VPS13C,
VPS45, WDHD1, WLS, XYLB, ZBTB6, ZC3H13, ZCCHC14, ZCCHC4, ZFP64, ZKSCAN4, ZNF142, ZNF214, ZNF215, ZNF234, ZNF355P, ZNF467, ZNF480, ZNF623, ZNF702P, ZNF749, ZNF81, ZNF814, ZPR1P1, ZSCAN5A, ZXDB

Down-regulated or lower (300):
TMEFF1 PLIN2 SLC6A16 ECE2 GTF2H1 PFKFB1 DTYMK HAND2 CFAP70 SMAD6 PLAAT3 SPTSSA ABCC1 SRGAP3 EBLN2 MST1R CRYGC NETO2 ZCCHC10 CLIC1 PC PUF60 INE1 LLPH TRAPPC8
RAB1B NGF SMR3B TRAV8-3 HNRNPM LAD1 GDF5 POMT1 KCNC2 GPR173 PDE1C GIGYF2 EIF3G NRG1 SYT13 DENND5A SURF1 RAB8B PRDM8 SLC6A2 SRSF6 ATP6V0A1 CORO2B C11orf24 GNAS
QTMAN CHST3 CYP2C9 ARAF N4BP2L1 GIMAP6 PFKFB4 OSM PPEF1 ZNF324B EIF4E2 FMO4 ARID4B SNTB1 SLC30A10 GRB10 SLC17A4 HARS2 ZNF428 DNAJA4 PML TMEM222 UBE2D4 FSCN3 ELOB
ZNRD2 SDF4 SYDE1 RUNX2 WRNIP1 NKIRAS2 CARD10 CASQ2 N4BP1 P2RX6 IFNA10 ZNF197 P2RY4 MBD3 MED16 EXT2 GNA11 OTC RPL27 TMEM134 CNTNAP2 DNMBP LAMC3 PJA1 CPA2
AGBL5 LOC51145 WDR59 SOD3 EIF1B GPR107 NFS1 TUBB2A RNF34 CLEC1A NNAT TIMM8A ZNF16 TNS2 MARCO ILK HSPA13 PLCG1 MCOLN1 TOE1 CDKN2A TMEM87A ARL6IP4 RPL23A NONO
LOC100506571 RNASE1 OR7E19P TBK1 SIAH1 RNF122 H2BC12 CYP3A4 PLPPR3 CCDC30 SH3BP2 INPPL1 ARGLU1 IFNB1 RALGPS1 NINJ1 LTK ZNF112 POLR2C RASSF1 TCF15 LY6G6C DAG1 TSPAN15 AP4S1
CCZ1B USP34 RPL17 PTOV1 ZNF695 SZRD1 MYO16 SCAND1 DCHS2 MACROH2A1 KLF15 FAM114A2 WTAP SDF2L1 EXTL1 AMOT TRPM3 WDR25 RBM26 CHRNA3 FBXW7 FKBP1A SUOX HPRT1 CENPT
CNNM2 CFL1 ACAD10 CHL1 TRIM46 DNAJB12 TTK SETD4 GC MIS12 CRB1 RAB5A CLDN18 HSD11B2 LILRP2 USP14 EEF1A1 DIABLO RER1 BMPR1A GDF2 LY6G6E SLC7A4 TBL3 NOL9
FGF23 MS4A5 NUDC ASIC1 IL36R NDUFA9 H4C4 DRC4 DNAJC8 RPL41 POLA1 HIVEP3 ABCD2 PPP1CA DBH CYP4F12 IER3 TCP10L3 AGFG2 KRT37 PRDM16 HDAC3 CNTLN NXT1 FARSA
OR5I1 ASCL3 A1CF PGAM1 GMPPA RPS3A OGG1 SERPINB5 PRKG2 PTPN9 C1QL1 TCTN3 STX18 AMIGO2 CTC1 EFNA5 PRIM1 TRADD NDUFA13 CAPN2 FNDC3B APBA1 OR12D2 LHX5 ABCD4
MEAK7 ADAM20 ERBB3 ARL3 FAM120C IGF2R MOSPD3 ABHD8 ZNF667 CCL22 INTS5 ATP8B2 OR7A17 TUBA1A IGFBP7 DCUN1D4 EML1 IFRD2 ZNF358 PPWD1 C11ORF48 VGLL4 KLHDC2 ZNF606 CCR10
JMJD1C IKBKG FLJ20712 RPL19 CWF19L1 RIPK4 ZNF208 MNMIP1 CROT TRAF6 RPGRIP1 NISCH TMEM39A NUCB2 GLYR1 RIN3 MYDGF TOR3A RPL39 NDUFV1 GOLGA8G AMBRA1 CASK PRKCG NPFFR1

Gene list: ADORA2A knockdown 96h HCC515
